# pyrithyldione-3482

Organism: Homo sapiens
Source: Harmonizome dataset CMAP Signatures of Differentially Expressed Genes for Small Molecules
Set type: small molecule perturbation
Association: gene-small molecule associations by differential expression of gene following small molecule perturbation
Measurement: gene expression by microarray

Increased expression (100):
- ABCA7 (ATP binding cassette subfamily A member 7)
- ABCB9 (ATP binding cassette subfamily B member 9)
- ABCG1 (ATP binding cassette subfamily G member 1)
- AOX1 (aldehyde oxidase 1)
- APBA3 (amyloid beta precursor protein binding family A member 3)
- ARHGEF12 (Rho guanine nucleotide exchange factor 12)
- ARL4C (ARF like GTPase 4C)
- ATF7IP (activating transcription factor 7 interacting protein)
- AXIN1 (axin 1)
- BAZ2A (bromodomain adjacent to zinc finger domain 2A)
- CACNA1H (calcium voltage-gated channel subunit alpha1 H)
- CBX8 (chromobox 8)
- CENPI (centromere protein I)
- CHKB (choline kinase beta)
- CNNM4 (cyclin and CBS domain divalent metal cation transport mediator 4)
- CTNS (cystinosin, lysosomal cystine transporter)
- CTSF (cathepsin F)
- DCAF13 (DDB1 and CUL4 associated factor 13)
- DFFB (DNA fragmentation factor subunit beta)
- DGAT1 (diacylglycerol O-acyltransferase 1)
- DIP2A (DIP2 acetate--CoA ligase A)
- DOK4 (docking protein 4)
- DTNA (dystrobrevin alpha)
- EHMT2 (euchromatic histone lysine methyltransferase 2)
- EXD3 (exonuclease 3'-5' domain containing 3)
- EXO5 (exonuclease 5)
- F2R (coagulation factor II thrombin receptor)
- GLS2 (glutaminase 2)
- H1-3 (H1.3 linker histone, cluster member)
- H4C5 (H4 clustered histone 5)
- HOXC8 (homeobox C8)
- IDS (iduronate 2-sulfatase)
- IFI6 (interferon alpha inducible protein 6)
- INPP4A (inositol polyphosphate-4-phosphatase type I A)
- ITGB1 (integrin subunit beta 1)
- KCNJ5 (potassium inwardly rectifying channel subfamily J member 5)
- KDM7A (lysine demethylase 7A)
- KIAA0930 (KIAA0930)
- LAMP1 (lysosome associated membrane protein 1)
- LPCAT4 (lysophosphatidylcholine acyltransferase 4)
- LUZP1 (leucine zipper protein 1)
- MAPK8IP3 (mitogen-activated protein kinase 8 interacting protein 3)
- MED18 (mediator complex subunit 18)
- MKNK2 (MAPK interacting serine/threonine kinase 2)
- MMP15 (matrix metallopeptidase 15)
- MTARC2 (mitochondrial amidoxime reducing component 2)
- MYO1D (myosin ID)
- N4BP1 (NEDD4 binding protein 1)
- NAA80 (N-alpha-acetyltransferase 80, NatH catalytic subunit)
- NAB2 (NGFI-A binding protein 2)
- NDUFA5 (NADH:ubiquinone oxidoreductase subunit A5)
- NF1 (neurofibromin 1)
- OTUB2 (OTU deubiquitinase, ubiquitin aldehyde binding 2)
- PAX5 (paired box 5)
- PBX2 (PBX homeobox 2)
- PIP5K1A (phosphatidylinositol-4-phosphate 5-kinase type 1 alpha)
- PLEKHA2 (pleckstrin homology domain containing A2)
- POFUT1 (protein O-fucosyltransferase 1)
- PPIA (peptidylprolyl isomerase A)
- PPP3R1 (protein phosphatase 3 regulatory subunit B, alpha)
- PRMT7 (protein arginine methyltransferase 7)
- PSD4 (pleckstrin and Sec7 domain containing 4)
- PTK6 (protein tyrosine kinase 6)
- PTPN14 (protein tyrosine phosphatase non-receptor type 14)
- PTPN2 (protein tyrosine phosphatase non-receptor type 2)
- RECQL5 (RecQ like helicase 5)
- RER1 (retention in endoplasmic reticulum sorting receptor 1)
- RHOQ (ras homolog family member Q)
- RMND5A (required for meiotic nuclear division 5 homolog A)
- RNF126 (ring finger protein 126)
- RNF31 (ring finger protein 31)
- RTEL1 (regulator of telomere elongation helicase 1)
- S100A2 (S100 calcium binding protein A2)
- SLC24A3 (solute carrier family 24 member 3)
- SLC4A8 (solute carrier family 4 member 8)
- SLC7A1 (solute carrier family 7 member 1)
- SOX15 (SRY-box transcription factor 15)
- SRSF11 (serine and arginine rich splicing factor 11)
- STK24 (serine/threonine kinase 24)
- SUGP2 (SURP and G-patch domain containing 2)
- SYNGR1 (synaptogyrin 1)
- TAPBP (TAP binding protein)
- TBL1X (transducin beta like 1 X-linked)
- TLE4 (TLE family member 4, transcriptional corepressor)
- TMEM120B (transmembrane protein 120B)
- TMEM209 (transmembrane protein 209)
- TMT1A (thiol methyltransferase 1A)
- TNXB (tenascin XB)
- TOP3B (DNA topoisomerase III beta)
- TRIO (trio Rho guanine nucleotide exchange factor)
- UNKL (unk like zinc finger)
- USB1 (U6 snRNA biogenesis phosphodiesterase 1)
- XRCC2 (X-ray repair cross complementing 2)
- ZBTB48 (zinc finger and BTB domain containing 48)
- ZHX3 (zinc fingers and homeoboxes 3)
- ZNF202 (zinc finger protein 202)
- ZNF419 (zinc finger protein 419)
- ZNF609 (zinc finger protein 609)
- ZNF639 (zinc finger protein 639)
- ZNF783 (zinc finger protein 783)

Decreased expression (97):
ABI3BP ALG12 AMPD1 APOD ASH1L ATP8B2 BMERB1 C14orf132 C5 C5AR2 CASZ1 CCDC25 CCDC9 CDK3 CEP85 CLIP4 CORT CTAGE9 CYP1A1 ELSPBP1 EPHA2 EPHX2 F3 FGF23 FKBP5
FMOD GABPB1-IT1 GARRE1 GPATCH2L GPATCH3 GPR143 GTF3C5 GTPBP3 H2BC17 HERC6 HLA-DMB HSD17B11 IGFBP6 IL4R KCNS3 KIAA0319L KLHL28 KYAT1 LCP1 LOC257152 LPAR4 LYPLA2P1 MAP4K2 MAPK10 MAPK3
MBNL3 MBTD1 MRPL2 MYO1E NECAB3 NEK11 NPFFR1 NPIPB15 NPIPB3 PAOX PDPR PIM1 PLEKHB1 PMM1 PPT2 RAC3 RFTN1 RPAP1 RPGR SCN1B SCYL2 SERPINF1 SH2B3 SIGLEC15 SIRT6
SLC12A6 SLC22A14 SLC22A4 ST3GAL5 STIMATE SUZ12P1 TAOK1 TCTN2 TMC5 TMEM53 TSNAXIP1 UBQLN4 USP27X VPS33A XAB2 YJU2B ZBTB25 ZKSCAN4 ZNF205 ZNF276 ZNF747 ZSCAN26
